Selenoproteins Consequences Secisbp2 Missense GSE119681 1
Mus musculus, Enrichr library RNAseq Automatic GEO Signatures Mouse

Study: GSE119681
Set type: genes differentially expressed between conditions of a GEO RNA-seq study

Up-regulated or higher (250):
P2ry12, Vcp, Nrarp, Alms1-ps1, Tnfrsf1a, Dhrs1, Mfge8, Tent5c, Rpl13, Cyth4, Zfas1, Hexa, Olfml3, Cd48, Tgfbr1, Cbx3-ps1, Tlr2, Tnfrsf23, Klhl13, Nat14, Irf8, Rpl10-ps3, Pcna, GM10434, Lilrb4a,
Nupr1, Cyp26b1, Trdmt1, Lgals3bp, Gpnmb, Phpt1, Rpl3, Arhgap19, Ctsz, Zfp993, Apcdd1, Snurf, Slc6a5, Gapdh-ps14, Myo7a, Ncapd2, RP23-145I16.3, H2-T7, Cd83, Ifi44, Gm5903, Bmf, Tal1, Gfap, Amz1,
Tgfa, Ptprc, Gprc5b, Gm10335, Homer3, Prdx6, Rpl3-ps2, Lyn, Got1l1, Rab20, Tmem47, Tac1, Igf1, GM21967, Lrig1, C1qa, Lag3, Gm9531, GM20388, Ctsd, Ly9, Tlr13, Itgb5, Spata31f3, Tmem176b,
Gm9845, Akt2-ps, Omp, H2ac10, Chi3l1, Dock2, Ccl3, Axl, Fabp7, Slamf9, Gm4654, Bst2, Tap1, Nxph4, Tmem176a, Gm5587, Gm5070, Gm11703, Gm11453, Tyrobp, Slc2a10, Slc11a2, Myo1f, Gm4724, Aqp4,
Lrch4, Snca, RP23-114A6.7, Adgre1, Got2-ps1, Tunar, Slc11a1, Gm6756, Gm45213, Abi3, Ednrb, A2m, Fcrl2, Mc3r, Gm15784, Pcdhb3, Vsir, Ly86, Slc14a1, Il31ra, Hvcn1, Pam16l, Filip1, Synpr, Chrna6,
Drd1, Trim30d, Ctss, Trem2, GM13225, Gm14414, Gm14212, Gm5830, Cnr2, Pbx4, Kdr, Clec7a, H4c18, Ehd4, Spcs2, Rnf169, Slc6a7, Laptm5, Cd180, B2m, Gm9242, Pcdhb2, Chp2, Grn, Gm10080,
Chchd2l2, AI464131, Mpeg1, Syt2, Ccdc80, Gm38317, H2bc15, Hspb3, Crppa, Penk, Rsph3b, Gm17383, Mrip-ps, H1f0, Fxyd2, Ly96, Gcnt1, Aebp1, Rrbp1, Irgm2, Rab7b, Itgax, Hdac1-ps, Il11ra1, 4930444P10Rik,
H2-Q1, Gvin1, C4b, Kpna2rt, Fmod, Fcgr2b, Tmem267, Ptpn18, Lyz2, Slc7a11, Hexb, Has2, Csf1r, Trim12a, Ftl2-ps, Bacc1, Serpinf2, Psmb8, Gm20517, Itgb2, Pdyn, Galt, Ptpn6, 2810459M11Rik, Cx3cr1,
Gm3355, Lrrc32, S100a16, Slc15a2, Cst7, Gm12191, H2bc7, Gm3173, Nat8f7, H3c7, Lgals3, Gm14308, Hpgd, C3ar1, Gpr34, Gm4366, Ppp1r1a, Pou6f1, Gm12799, Dnajb6-ps, Gm10155, Ccl21a, Pgap2, Atf3, Nme3,
Serpina3n, Slc39a11, Rgs2, Tll2, H2bc6, Arsi, Cnpy1, Trim34a, Slc6a3, P2ry13, Gm8116, Cela1, Npc2, Atp6v0a4, Tgm1, Plek, Hey1, Slc13a3, Glra1, Tmem114, 2410002F23Rik, Rps12, Plce1, Mmp19, Pias4

Down-regulated or lower (250):
Caps2, Mug1, Dnah6, Gm29427, AC152063.15, Trpc4, Echdc2, Gm6254, Gm16353, Col19a1, Npnt, Rps19-ps1, Ube2l6, Dsc3, Gm4895, Kcnh7, Nup50l, Gm10309, Glp2r, Gm20878, Gm10600, Tomt, Lhx8, Bmal2, Gm21769,
Gm9143, Gm7468, Plin4, Serpina3k, Slc35f3, H2bc24, Tatdn3, Serpina1b, Tenm2, Gpx1, Tnfsf13, Gm9726, Pcna-ps2, Hapln2, Npr3, Gm44845, Gm43743, Cdc37l1, Il11ra3, Oxt, Selenof, Hcn1, Zfp273, Gm13002, Nrip3,
Gm5862, Slc2a1, Serpinb8, Gm14049, Gm28035, 2610005L07Rik, Atp5mc2, RP24-77E13.10, Cd200, Hdhd5, Scin, Sptbn4, Zcwpw2, Kremen2, Aifm3, Vmn1r4, Scnn1a, Kcnn2, Lrrc45, Selenoh, Psma5-ps, Gm7860, Gm15737, Gm10097, Vcp-rs,
Rtkn2, Slc22a13b, Fbxl22, Gm11841, Gm13302, Pin4-ps, Garnl3, Robo3, Tmem254, Slc25a13, Tnfrsf18, Rnf26rt, Adra1d, Rsl1, Fezf2, Cntfr, Gm14150, Sgo1, Capn5, Gm42791, Rps11-ps2, Tma16, Gc, Lrg1, BC030499,
Pgr, Gm45140, Slc38a2, Plcd3, Prame62, Gm5778, Ccdc150, Clcn2, Lgals4, Igfbp4, Gm28557, St3gal6, Pkp2, Lrp13, Plvap, Ptchd4, Gm5067, Secisbp2, Gm13608, Skic3, Susd2, Kcnab3, Spata31f1b, Vwa5b2, Gpr161,
Zmat1, GM43796, Map2k6, Pnpla6, Gm45234, Wdfy2, Fermt1, Fmn1, 6820431F20Rik, Gm14411, Rsrp1, Clybl, Mrpl48-ps, Hapln4, Dgka, Gm5507, Inava, Flt3, Coro6, Gja8, Ramacl, Btla, Tsnaxip1, Gm13301, Gm16259,
Spata31f1d, Ryr1, Dcbld2, RP23-79K4.4, Trp53inp1, Gm10273, Rpl5-ps2, Tuba1c, Mup14, Scn1a, Paqr7, Hipk4, Gm10297, Ercc2, Gm14444, Klhl10, Alox12b, Ccdc77, Gm27219, Vmn2r29, Gm20683, Lhx6, Chrd, Snhg11, Zfc3h1,
Aifm2, Cps1, Spns2, Uggt2, Gm2163, Armh1, Cpne7, Sycp1, Tdg-ps2, Rnpep, Gm15238, Gm8206, Ccl19-ps4, Gm6644, Slc25a27, Srd5a1, Rps19-ps2, GM20721, Gm10290, Akap8, RP23-355I5.2, Fancc, Alms1-ps2, Anxa11, GM43738,
Gm5586, Satb1, Or1ab2, Cldn1, Gm3532, Tshz2, Gm15501, Cabyr, Gm21092, mt-Atp8, Atp8b5, Selenow, Gm10780, Fam76b, Pabpn1, Pla2g3, Spata6l, Tmem25, Zfp429, Gm7324, Sowahb, Gm16470, Gm8113, Fam135b, Selenom,
Atp10d, Gm5859, Col5a1, Srrm3, Gm14400, Gm3629, Plxdc1, Cyp2e1, Pcdh9, Cmya5, Ccdc171, Nscme3l, Pex5l, Itga4, Zfp874a, Pierce1, Il12rb2, Klhl38, Dnah9, Kndc1, Il7r, Gm14038, Gm6263, Zfp458, Gm3851
